Set: GENES_CORRELATED_WITH_HMGA2_DEPENDENCY
Species: Homo sapiens
Database: MSigDB 2026.2.Hs, computational perturbation signatures
Description: Genes correlated with the sensitivity to CRISPR knockdown of gene HMGA2. The procedure to generate this gene set is as follows: we began by generating a CRISPR sensitivity vector using the negative relative cell viability readouts from the DepMap CRISPR screen (release 25Q3, Broad Institute) for gene HMGA2. We aligned this dependency data with DepMap global mRNA expression data (CCLE mRNA, release 25Q3), retaining only the 1,106 cell lines present in both datasets. The overlapping samples were randomly partitioned into a Training Set (66%) and a Test Set (34%). Using an information-theoretic association metric, we quantified the association between the CRISPR dependency target and the mRNA expression of every gene in the training set. This process ranked genes based on how closely their expression aligned with the specific gene HMGA2 CRISPR dependency. Subsequently, we performed a gene set optimization procedure. Using varying numbers of the top-ranked genes we constructed candidate gene signatures. We then computed the association of their ssGSEA-derived enrichment scores against the CRISPR target, and identified the gene set size that maximized the association score in the training data. This procedure defined the final genetic perturbation-based gene set for gene HMGA2. Finally, we validated the gene set against the target in the test set to ensure it exceeded a minimum association threshold (0.20).

Members (45):
- AKAP12 (A-kinase anchoring protein 12)
- ARMC9 (armadillo repeat containing 9)
- BNC2 (basonuclin zinc finger protein 2)
- C8orf58 (chromosome 8 open reading frame 58)
- CALD1 (caldesmon 1)
- CAP2 (cyclase associated actin cytoskeleton regulatory protein 2)
- CDK15 (cyclin dependent kinase 15)
- CFL2 (cofilin 2)
- COL12A1 (collagen type XII alpha 1 chain)
- COL6A1 (collagen type VI alpha 1 chain)
- DYNC2H1 (dynein cytoplasmic 2 heavy chain 1)
- DZIP1L (DAZ interacting zinc finger protein 1 like)
- ELK3 (ETS transcription factor ELK3)
- EML1 (EMAP like 1)
- FBXL2 (F-box and leucine rich repeat protein 2)
- FBXO17 (F-box protein 17)
- FGF1 (fibroblast growth factor 1)
- FJX1 (four-jointed box kinase 1)
- FN1 (fibronectin 1)
- FSTL1 (follistatin like 1)
- GPX8 (glutathione peroxidase 8 (putative))
- HMGA2 (high mobility group AT-hook 2)
- IFTAP (intraflagellar transport associated protein)
- IGF2BP2 (insulin like growth factor 2 mRNA binding protein 2)
- KIRREL1 (kirre like nephrin family adhesion molecule 1)
- LOXL2 (lysyl oxidase like 2)
- LRP1 (LDL receptor related protein 1)
- LTBP2 (latent transforming growth factor beta binding protein 2)
- MSRB3 (methionine sulfoxide reductase B3)
- NAV3 (neuron navigator 3)
- NDST1 (N-deacetylase and N-sulfotransferase 1)
- NEXN (nexilin F-actin binding protein)
- PDGFC (platelet derived growth factor C)
- PTPN14 (protein tyrosine phosphatase non-receptor type 14)
- RBM24 (RNA binding motif protein 24)
- RGS20 (regulator of G protein signaling 20)
- RUSC2 (RUN and SH3 domain containing 2)
- SH2D5 (SH2 domain containing 5)
- SMARCA1 (SNF2 related chromatin remodeling ATPase 1)
- SUGCT (succinyl-CoA:glutarate-CoA transferase)
- SYDE1 (synapse defective Rho GTPase activating protein 1)
- TCEAL9 (transcription elongation factor A like 9)
- TPM2 (tropomyosin 2)
- TUBB6 (tubulin beta 6 class V)
- UBTD1 (ubiquitin domain containing 1)
